Gene list: cinchocaine
Species: Homo sapiens
Database: Harmonizome dataset LINCS L1000 CMAP Chemical Perturbation Consensus Signatures
Description: A monocarboxylic acid amide that is the 2-(diethylamino)ethyl amide of 2-butoxyquinoline-4-carboxylic acid. One of the most potent and toxic of the long-acting local anesthetics, its parenteral use was restricted to spinal anesthesia. It is now generally only used (usually as the hydrochloride) in creams and ointments and in suppositories for temporary relief of pain and itching associated with skin and anorectal conditions. (Chemical Entities of Biological Interest Ontology, CHEBI_247956)
Set type: small molecule perturbation
Association: gene-small molecule associations by differential expression of gene following small molecule perturbation
Measurement: gene expression by L1000 assay

Increased expression (6):
E2F2 NR3C1 STUB1 RASA1 SLC5A6 PCYT1A

Decreased expression (10):
- CANT1 (calcium activated nucleotidase 1)
- NPEPL1 (aminopeptidase like 1)
- ZFHX2 (zinc finger homeobox 2)
- DPH5 (diphthamide biosynthesis 5)
- ABCB6 (ATP binding cassette subfamily B member 6 (LAN blood group))
- DFFB (DNA fragmentation factor subunit beta)
- KIF1A (kinesin family member 1A)
- CEACAM6 (CEA cell adhesion molecule 6)
- BPHL (biphenyl hydrolase like)
- HTATIP2 (HIV-1 Tat interactive protein 2)
